Gene list: Cortex RNA M47 Module (Bisque4) PMID26900923
Species: Homo sapiens
Database: Enrichr library HDSigDB Human 2021
Study: PMID:26900923
Set type: gene signatures collected for Huntington's disease research
Resource: https://www.hdinhd.org/

Genes (75):
- ABCC10 (ATP binding cassette subfamily C member 10)
- ABCD1 (ATP binding cassette subfamily D member 1)
- ACSF3 (acyl-CoA synthetase family member 3)
- ALS2CL (ALS2 C-terminal like)
- AMIGO3 (adhesion molecule with Ig like domain 3)
- ARAP1 (ArfGAP with RhoGAP domain, ankyrin repeat and PH domain 1)
- ARHGEF40 (Rho guanine nucleotide exchange factor 40)
- BRF1 (BRF1 general transcription factor IIIB subunit)
- BRPF3 (bromodomain and PHD finger containing 3)
- CCDC157 (coiled-coil domain containing 157)
- CELSR1 (cadherin EGF LAG seven-pass G-type receptor 1)
- CLCN7 (Cl-/H+ antiporter 7)
- CNNM2 (cyclin and CBS domain divalent metal cation transport mediator 2)
- CNTROB (centrobin, centriole duplication and spindle assembly protein)
- CRTC2 (CREB regulated transcription coactivator 2)
- CTIF (cap binding complex dependent translation initiation factor)
- DCHS1 (dachsous cadherin-related 1)
- DENND1A (DENN domain containing 1A)
- DHX38 (DEAH-box helicase 38)
- ELL (elongation factor for RNA polymerase II)
- FADS6 (fatty acid desaturase 6)
- GGN (gametogenetin)
- GLIS2 (GLIS family zinc finger 2)
- GOLGA2 (golgin A2)
- GYS1 (glycogen synthase 1)
- HDAC6 (histone deacetylase 6)
- HIC2 (HIC ZBTB transcriptional repressor 2)
- HSPG2 (heparan sulfate proteoglycan 2)
- IGDCC4 (immunoglobulin superfamily DCC subclass member 4)
- IPO13 (importin 13)
- ITPR3 (inositol 1,4,5-trisphosphate receptor type 3)
- KIAA1755 (KIAA1755)
- LAMB2 (laminin subunit beta 2)
- LAMC3 (laminin subunit gamma 3)
- LMBR1L (limb development membrane protein 1 like)
- LRP5 (LDL receptor related protein 5)
- MFAP2 (microfibril associated protein 2)
- MICAL1 (microtubule associated monooxygenase, calponin and LIM domain containing 1)
- MSI1 (musashi RNA binding protein 1)
- MTHFR (methylenetetrahydrofolate reductase)
- MTSS2 (MTSS I-BAR domain containing 2)
- MYO10 (myosin X)
- MYO7A (myosin VIIA)
- NACC2 (NACC family member 2)
- NOD1 (nucleotide binding oligomerization domain containing 1)
- NOTCH1 (notch receptor 1)
- NOTCH3 (notch receptor 3)
- NUP188 (nucleoporin 188)
- OSBPL7 (oxysterol binding protein like 7)
- PCIF1 (phosphorylated CTD interacting factor 1)
- PCNT (pericentrin)
- PLCB3 (phospholipase C beta 3)
- PLD2 (phospholipase D2)
- PLEKHA7 (pleckstrin homology domain containing A7)
- PLXNB1 (plexin B1)
- PLXNB2 (plexin B2)
- PPP1R13L (protein phosphatase 1 regulatory subunit 13 like)
- PRR14 (proline rich 14)
- RELA (RELA proto-oncogene, NF-kB subunit)
- SFI1 (SFI1 centrin binding protein)
- SMG5 (SMG5 nonsense mediated mRNA decay factor)
- SNED1 (sushi, nidogen and EGF like domains 1)
- SPRTN (SprT-like N-terminal domain)
- SYNE2 (spectrin repeat containing nuclear envelope protein 2)
- THBS3 (thrombospondin 3)
- TNS1 (tensin 1)
- TRPC2 (transient receptor potential cation channel subfamily C member 2 (pseudogene))
- URB1 (URB1 ribosome biogenesis factor)
- USP36 (ubiquitin specific peptidase 36)
- VSIR (V-set immunoregulatory receptor)
- WDR91 (WD repeat domain 91)
- ZBTB49 (zinc finger and BTB domain containing 49)
- ZNF408 (zinc finger protein 408)
- ZNF467 (zinc finger protein 467)
- ZNF687 (zinc finger protein 687)
